GSE195503 3 V 2 PROGESTERONE HUMAN (part 1 of 2)
Homo sapiens, Enrichr library RummaGEO DrugPerturbations 2025

Study: GSE195503
Set type: genes differentially expressed after treatment with a drug or compound
Resource: https://rummageo.com/

Up-regulated or higher (1387):
AATF, ABCA6, ABCB1, ABCB6, ABHD13, ABTB2, ACAP2, ACER2, ACKR3, ACOX2, ACTN4, ADAM10, ADAM12, ADAMTS15, ADAMTS4, ADAMTS7, ADAMTSL1, ADAR, ADGRE5, ADGRG6, ADGRL2, ADO, ADRM1, ADSS2, AEN,
AFF3, AGPAT2, AGPAT5, AHCTF1, AHNAK2, AHR, AHSA1, AIDA, AK4, AK6, AKAP10, AKAP8, AKNA, AKT1S1, ALDH18A1, ALDH1L2, ALDH9A1, ALG2, ALG3, ALKBH5, ALPG, ANGPTL4, ANK1, ANKIB1, ANKRD11,
ANKRD28, ANKRD36B, ANKRD63, ANOS1, ANP32B, ANP32E, ANPEP, ANTXR1, ANTXR2, ANXA9, AP1G1, AP1S3, APBB2, APCDD1L, API5, APLN, APOL1, APOL3, APOL6, APP, ARAP1, ARFGEF1, ARFGEF2, ARHGAP23, ARHGAP26,
ARHGDIB, ARHGEF10, ARHGEF7, ARK2N, ARL4C, ARL6IP1, ARPC1B, ARRDC4, ARSJ, ASH1L, ASIC2, ASNS, ATF4, ATF5, ATF7, ATG7, ATL2, ATP11A, ATP13A1, ATP13A2, ATP13A3, ATP23, ATP2A2, ATP2B4, ATP8B3,
ATXN1L, AURKA, AVL9, AVPI1, B4GALT1, B9D2, BAZ2A, BCAR1, BCAR3, BCL10, BCL2, BCL2L1, BCL2L11, BCL3, BFSP1, BHLHE40, BHLHE41, BIRC3, BLCAP, BMP1, BMP6, BMPER, BNIP3, BOD1L1, BOLA2B,
BRAF, BRD1, BRF1, BRI3BP, BTBD3, BTG1, BTG2, BTN3A1, BUB1, BZW1, C19orf33, C1QTNF6, C1S, C2orf69, C3, CA3, CA8, CA9, CABIN1, CACHD1, CACNA1S, CACNA2D1, CACNB4, CACNG4, CACNG8,
CACUL1, CADM1, CALB2, CALCOCO2, CALM1, CALR, CANT1, CAPN15, CAPN2, CAPRIN1, CARM1, CARNMT1, CARS1, CASS4, CAVIN3, CBFB, CBR1, CBX5, CC2D2A, CCDC200, CCDC71L, CCDC88A, CCDC90B, CCDC91, CCL15,
CCN2, CCN4, CCNA1, CCNB1, CCNB3, CCND1, CCNK, CCNY, CCRL2, CCT4, CCT5, CCT7, CD109, CD164, CD34, CD44, CD55, CD59, CD82, CD83, CD9, CDC27, CDC34, CDC42EP3, CDC42EP4,
CDC50A, CDCA3, CDCA7, CDCP1, CDH15, CDKL1, CDYL, CEACAM1, CEBPB, CEBPG, CENPF, CENPL, CEP164, CEP97, CERS6, CFAP57, CFLAR, CGB3, CGB5, CHD7, CHD9, CHGA, CHGB, CHMP7, CHPF,
CHPF2, CHRNA1, CHST10, CHST15, CHST2, CHST3, CHST4, CHSY1, CIAPIN1, CILK1, CLCN7, CLDN1, CLEC11A, CLINT1, CLMN, CLMP, CLPTM1L, CMBL, CNEP1R1, CNNM2, CNNM4, CNOT6, CNTNAP3, CNTRL, COIL,
COL13A1, COL17A1, COL18A1, COL1A2, COL27A1, COL4A1, COL4A4, COL6A1, COL6A2, COLQ, COQ10B, COQ8A, CPEB4, CPM, CPOX, CPPED1, CPT1A, CPXM1, CRACD, CREB5, CREG2, CSF3, CSGALNACT1, CSNK1D, CSRNP2,
CTSD, CTSH, CTSL, CTSO, CTSZ, CUEDC1, CUL1, CUL4A, CXCL1, CXCL12, CXCL14, CXCL8, CYFIP2, CYP1B1, CYP27B1, CYTH1, CYTH2, DARS1, DCAF1, DCAF15, DCP1A, DCP2, DDIT4, DDIT4L, DDR1,
DDR2, DDRGK1, DDX43, DDX49, DDX52, DESI2, DFFA, DGAT2, DHDDS, DHRS2, DHRS7, DHX38, DICER1, DIPK2A, DIRAS3, DKK3, DNAH11, DNAJB12, DNAJB5, DNAJB9, DNAJC11, DNAJC3, DNMBP, DNMT1, DOCK4,
DOCK7, DOT1L, DPYSL4, DSCAM, DTX4, DUS3L, DUSP5, DUSP6, DYRK1B, DYRK2, E2F3, EBNA1BP2, ECM1, ECM2, EDEM1, EDEM3, EFEMP1, EFR3A, EFR3B, EGLN3, EGR1, EHBP1L1, EHD3, EHD4, EHF,
EIF1, EIF3A, EIF3D, ELAVL1, ELF3, ELFN2, ELL, ELOVL5, EMC4, EMILIN2, EMP1, ENC1, ENDOD1, ENO1, ENOX1, EOGT, EPAS1, EPB41L1, EPB41L4B, EPC2, EPG5, EPHA2, EPHA4, ERAP1, ERLIN1,
ERMAP, ERN1, ERO1A, ERP44, ERRFI1, ESYT2, ETHE1, ETS1, ETV1, ETV4, ETV5, ETV6, EVI2B, EXOC1, F13A1, F13B, F2RL1, FAF2, FAH, FAM162A, FAM222A, FAM240B, FAM43A, FAM53B, FAT1,
FBLN2, FBXL14, FBXL7, FBXO32, FBXO33, FBXO42, FCHSD2, FGA, FGFR1, FGG, FHL2, FKBP15, FKBP4, FLG, FLII, FLNB, FMN1, FMNL2, FMNL3, FNDC3A, FNIP1, FOS, FOSL1, FOSL2, FOXC2,
FRAS1, FRAT2, FRG2, FRK, FSCN1, FUT4, FUT8, FXYD5, FZD1, FZD8, FZR1, G0S2, GABRP, GALNS, GALNT1, GALNT18, GALNT2, GALR3, GAPDH, GAPVD1, GARIN1A, GASK1B, GATAD2A, GBE1, GCLM,
GDE1, GFPT1, GFPT2, GFRA2, GIGYF2, GJA1, GJB2, GLO1, GLOD4, GLRX, GLYAT, GNG5, GOLIM4, GOLT1A, GOLT1B, GPAT3, GPATCH2L, GPATCH4, GPCPD1, GPN2, GPR107, GPR39, GPRC5C, GPSM2, GRAMD1A,
GRAMD1C, GREB1, GREB1L, GREM1, GSE1, GSK3A, GSN, GSTO1, GTF3C4, GUCY1A2, GYS1, H2BC11, H3-3B, H3-7, HAND1, HAS2, HEXIM1, HHLA1, HIPK2, HIVEP3, HKDC1, HLA-DRA, HLA-E, HMBOX1, HMOX1,
HOMER3, HOOK2, HOXD9, HPS3, HSP90B1, HSPA2, HSPA5, HSPA8, HSPH1, HYCC2, HYOU1, IARS1, IBTK, ICAM1, ID1, ID2, ID3, IER2, IER3, IER5L, IFFO2, IFIH1, IFIT3, IFITM3, IFT38,
IGF1R, IGF2BP3, IGFBP3, IGFBP4, IGFBP6, IGSF10, IL1R1, IL1RAP, IL27RA, IL4R, IMPDH1, INA, INF2, INHBA, INPP1, INPP4B, INSYN2B, INTS1, IQSEC2, IRAK1, IRAK2, IRF1, IRF2BP1, IRF2BPL, IRGQ,
IRS1, IRS2, IRX3, ISG20, ISLR, ISM1, ISOC1, ISOC2, ITFG2, ITGA1, ITGA2, ITGA4, ITGA6, ITGB4, ITPA, ITPK1, ITPKB, ITPR1, ITPRIP, JADE2, JAG1, JAK1, JARID2, JCAD, KBTBD7,
KCNA6, KCNB1, KCNH3, KCNH8, KCNJ6, KCNK2, KCNK6, KCNQ5, KDM2B, KDM3A, KDM4A, KDM4B, KDM5B, KDM7A, KEAP1, KIAA1549, KIAA1549L, KIAA1671, KIAA1755, KIF14, KIF18A, KIF21A, KIF2A, KIRREL1, KLF10,
KLF13, KLF4, KLHL15, KLRC2, KMT2B, KMT2D, KMT5B, KNSTRN, KPNA1, KRT15, KRT72, KRTAP11-1, KSR1, LAMC1, LAMC2, LAMP2, LANCL3, LAPTM4A, LARS1, LATS1, LDHA, LENG1, LFNG, LGALS3, LGALS3BP,
LHFPL2, LIPG, LMAN1, LMLN, LMNB1, LOC102724023, LOC102724428, LONP1, LONRF2, LOX, LOXL4, LPAR1, LPAR3, LPXN, LRFN4, LRIF1, LRIG1, LRIG2, LRP11, LRRC58, LRRC8E, LRRK1, LSR, LTBP1, LTBP3,
LTBR, LTV1, LY6E, LYN, LYPD3, LYPD6, LYPLA1, LYRM1, LYSMD2, MACF1, MAD1L1, MAD2L1, MAFB, MAFG, MALL, MAMDC2, MAML1, MAML3, MAN1C1, MANF, MAP1LC3B, MAP3K14, MAP3K5, MAP4K4, MAPK6,
MAPKAPK2, MARCHF4, MARCKSL1, MARK4, MARS1, MAST4, MB, MBNL1, MBNL2, MBTPS2, MCFD2, MDGA1, MEF2A, MEGF10, METTL1, MEX3C, MFHAS1, MGAT5B, MGP, MICAL2, MICAL3, MICOS10-NBL1, MIER3, MISP, MKKS,
MLF2, MMP12, MMP14, MOGAT3, MOSPD2, MPHOSPH9, MPP4, MPP7, MRGPRF, MRPL13, MSL2, MSRB3, MSTN, MTAP, MTBP, MTDH, MTHFD1L, MTHFD2, MTMR6, MTMR9, MTSS1, MTSS2, MUC1, MXRA5, MYBL1,
MYDGF, MYH15, MYL9, MYLK3, MYO10, MYO1G, MYO5B, MYOF, N4BP2, NAA25, NAB2, NAMPT, NANOS1, NARS1, NAV1, NAV2, NAV3, NBAS, NBPF14, NCAM1, NCEH1, NCLN, NDRG1, NECTIN2, NEDD4,
NEDD4L, NEDD9, NEK2, NEMP1, NEU3, NFE2L3, NFKB2, NFKBIA, NFKBIB, NGFR, NHERF1, NKX3-1, NMI, NMNAT2, NMT1, NNMT, NOC2L, NOG, NOMO2, NOTCH1, NPAS2, NPC1, NPRL3, NPY1R, NQO1,
NR1D1, NR3C1, NRAS, NRDE2, NREP, NRG1, NRIP1, NRP1, NRXN3, NSUN2, NT5C2, NT5DC1, NT5DC3, NT5E, NTM, NTN1, NTRK3, NUCB2, NUDT18, NUP160, NUP50, NUS1, NXNL2, OAS2, OGDHL,
OGFR, OLFML2B, OLFML3, OPHN1, OR2A1, OSBPL10, OSBPL3, OSBPL6, OSGIN1, OTOP2, OTUD4, OXSR1, P4HA1, P4HA2, PACSIN3, PAG1, PAK4, PAPOLA, PAPSS2, PAQR5, PARP4, PATL1, PBDC1, PCDH17, PCDH7,
PCDHGA5, PDCL3, PDE4B, PDGFA, PDGFB, PDHX, PDIA3, PDK4, PDLIM5, PDPR, PDZD2, PDZK1, PELI1, PELO, PERP, PES1, PFKFB3, PFKFB4, PFKP, PFN1, PGF, PGK1, PGLYRP2, PGM1, PGR,
PHACTR4, PHC2, PHF7, PHLDA1, PHLDB3, PIAS2, PIEZO1, PIEZO2, PIGV, PIGY, PIKFYVE, PIM2, PIM3, PIP4K2A, PITPNC1, PLAU, PLAUR, PLCB1, PLCL2, PLEKHA6, PLEKHB2, PLEKHG3, PLEKHS1, PLK2, PLK3,
PLK5, PLOD1, PLOD3, PLPP3, PLXNA1, PLXNA2, PLXNA4, PMEPA1, PODXL, POGK, POLE3, POLR1A, POLR2A, POLR3A, PPP1CC, PPP1R15B, PPP1R9B, PPP2R5C, PPP3CB, PPP4R3A, PPP4R3B, PPT1, PRAG1, PRDM6, PRDM8,
PRELP, PRKCE, PRLR, PRMT1, PRMT2IP, PRND, PRNP, PRPF38B, PRR13, PRR14L, PRR5L, PRSS23, PSAT1, PSEN1, PSMB10, PSMB2, PSMC4, PSMD7, PSMD9, PTGS2, PTHLH, PTP4A1, PTPRE, PTPRG, PTPRH,
PTPRK, PTPRS, PTTG1IP, PUM2, PUS7, PVALEF, PYGB, PYGL, PYURF, QRICH1, QRICH2, QTGAL, QTMAN, QTRT2, R3HCC1L, RAB27B, RAB31, RAB3D, RAB7B, RABGEF1, RAC2, RAI1, RALB, RALGAPB, RAMP3,
RANBP10, RAP2B, RAPGEFL1, RASA2, RASGRF1, RASL11A, RASSF9, RBM15, RBM19, RBM3, RBM33, RBM47, RBMS1, RC3H2, RCC2, RCOR1, RDH10, REEP4, RELB, REPS1, RET, RETREG1, RETREG2, RFWD3, RGS4,
RGS5, RGS7BP, RHOBTB3, RHOJ, RHPN2, RIN2, RNASEH2A, RNF141, RNF149, RNF169, RNF170, RNF19B, RNF44, RORA, RPL32, RPL36, RPL38, RPL7L1, RPN2, RPRD1A, RPS14, RPS15, RPS6KA4, RPTOR, RRBP1,
RREB1, RRP12, RRS1, RTL10, RUVBL2, RWDD2B, RXYLT1, S100A10, S100A11, S100A9, S1PR3, SAMD4B, SARS2, SBNO1, SBNO2, SCAPER, SCARB1, SCARB2, SCG2, SCGB3A2, SCML2, SCNN1A, SCUBE3, SCYL1, SDC4,
SDE2, SDF4, SDK1, SEC14L2, SEC14L3, SEC23IP, SEC61A1, SEC61G, SEMA3B, SEMA3C, SEMA4B, SEMA4C, SEMA7A, SERINC3, SERPINB6, SERPINB8, SERPINB9, SERPINE2, SERPINI1, SESN3, SETD7, SF3B6, SFXN3, SGK1, SGMS1,
SGPL1, SGSH, SH2B3, SH3BP5, SH3KBP1, SH3PXD2A, SH3RF2, SH3RF3, SH3TC2, SHC4, SHISAL2B, SHLD2, SHROOM2, SHROOM3, SIGIRR, SIN3B, SIPA1L2, SIPA1L3, SIRPA, SIRPG, SIX2, SIX5, SLC12A2, SLC12A4, SLC12A7,
SLC16A1, SLC16A3, SLC20A1, SLC22A23, SLC25A38, SLC25A45, SLC2A1, SLC2A12, SLC2A14, SLC2A3, SLC35B3, SLC35D1, SLC35E2B, SLC35E3, SLC37A2, SLC37A3, SLC38A1, SLC39A8, SLC3A2, SLC43A2, SLC4A7, SLC4A8, SLC6A6, SLC6A9, SLC7A11,
SLC7A5, SLC7A8, SLCO4A1, SLCO5A1, SLIT2, SLITRK4, SLMAP, SLTM, SMAD3, SMARCD1, SMCR8, SMIM13, SMOC2, SMOX, SMURF1, SNAI1, SNAI2, SNAP25, SNRPB, SNTB2, SNX18, SNX21, SNX24, SNX32, SORCS2,
SORL1, SOST, SOWAHC, SOX5, SOX9, SP8, SPAG5, SPAST, SPATS2L, SPCS3, SPINDOC, SPNS1, SPRED1, SPRED2, SPRY1, SPRY2, SPRY4, SPSB1, SPTBN1, SRD5A1, SRGN, SRSF8, SRXN1, SSR1, SSR2,
ST3GAL1, ST3GAL2, ST3GAL5, STAMBPL1, STAT3, STAT5A, STC1, STC2, STIL, STING1, STIP1, STK24, STK35, STMN3, STN1, STOM, STRBP, STT3B, STX12, STX16, SULT1A3, SUN2, SUPV3L1, SVIL, SYMPK,
SYNE3, SYNGAP1, SYNJ2, SYNM, SYNPO, SYPL1, SYT13, SYTL3, SYTL5, SZRD1, TAC4, TACC2, TACR1, TAF5, TAF8, TAGLN, TANC1, TANK, TAOK3, TARS1, TBC1D2, TBC1D8, TBCC, TBL2, TCF12,
TCN1, TENT5A, TESK1, TET2, TFAP2C, TFCP2, TFDP2, TFPI2, TFRC, TGFB1, TGFBI, TGFBR2, TGFBR3, TGIF1, TGM2, THBD, THBS1, THOC7, THSD1, THSD4, TIAM1, TICAM1, TIMP1, TIMP3, TINCR,
TLE3, TLR3, TLR4, TM4SF1, TMCC1, TMED10, TMED3, TMED5, TMEM101, TMEM120B, TMEM131, TMEM132A, TMEM158, TMEM181, TMEM209, TMEM245, TMEM266, TMEM44, TMEM87A, TMEM87B, TMOD1, TMOD3, TMPPE, TMX2, TNFAIP2,
TNFAIP3, TNFRSF10A, TNFRSF10B, TNFRSF10D, TNFRSF1A, TNFRSF1B, TNFSF15, TNFSF8, TNIP1, TNRC18, TNRC6A, TNRC6B, TNS3, TOP1MT, TOP2A, TOP2B, TOR4A, TP53, TP53I3, TPBG, TPD52L1, TPI1, TPM3, TRANK1, TRAPPC10,
TRIB2, TRIM2, TRIM33, TRIM38, TRIM47, TRIM6-TRIM34, TRIM62, TRIM8, TRIM9, TRIP11, TSHZ2, TSKU, TSPAN15, TSPAN2, TSPAN4, TSPAN5, TSPAN9, TSR1, TUBB3, TUBB4B, TUBB6, TUBGCP3, TWF2, TWIST1, TWSG1,
TXN2, TXNIP, UBALD1, UBALD2, UBE2C, UBE2D3, UBE2E2, UBE2G1, UBE2Q2, UBE2S, UBE2Z, UBQLN1, UBTD1, UBXN8, UCMA, ULK1, UNC93B1, UPF3B, USP24, UTP20, VANGL1, VCAN, VCP, VCPIP1, VDAC1,
VDR, VEGFA, VEPH1, VGLL4, VIM, VLDLR, VMA21, VPS16, VPS33A, VSTM2B, VXN, WDR26, WDR37, WDR62, WEE1, WLS, WNT16, WWC3, XAF1, XDH, XPOT, XPR1, XYLT2, YARS1, YBX3,
YEATS2, YES1, ZBTB38, ZBTB40, ZBTB43, ZC3H13, ZCCHC3, ZEB1, ZFP36L2, ZFP91, ZFPL1, ZKSCAN1, ZMAT1, ZMIZ1, ZMIZ2, ZMYND8, ZNF160, ZNF217, ZNF219, ZNF236, ZNF24, ZNF318, ZNF335, ZNF367, ZNF474,
ZNF488, ZNF507, ZNF574, ZNF605, ZNF654, ZNF697, ZNF701, ZNF704, ZNF768, ZNF839, ZNF850, ZSWIM4

Down-regulated or lower (1800):
AACS, AAMP, AASS, ABAT, ABCA3, ABCB10, ABHD18, ABLIM1, ACACA, ACAD9, ACD, ACKR1, ACLY, ACOT9, ACSF2, ACSL4, ACSS2, ACTBL2, ADAM15, ADAM9, ADAMTS1, ADAMTS2, ADAMTS3, ADAMTS5, ADCY6,
ADD3, ADGRA2, ADGRB2, ADGRL3, ADH5, ADIRF, AGAP2, AGBL5, AGFG2, AGGF1, AGK, AGO4, AGPS, AGRN, AIF1L, AIG1, AJUBA, AK5, AKAP5, AKIRIN1, AKR1B1, AKR7A2, ALAD, ALCAM, ALDH1A2,
ALDH1A3, ALDH3A2, ALDH6A1, ALPK2, AMMECR1, AMOT, AMPH, AMZ2, ANAPC13, ANAPC15, ANKRD13A, ANKRD13C, ANKRD33B, ANKRD44, ANKRD9, ANXA3, ANXA7, AOPEP, AOX1, AP1M2, AP1S1, AP3M1, AP3S1, AP5S1, APBB1,
APEH, APEX1, APH1A, APLP1, APLP2, APOBEC3B, APOE, APOLD1, APOOL, AQP11, ARAP2, ARAP3, ARB2A, ARF4, ARF5, ARFIP1, ARG2, ARHGAP17, ARHGAP18, ARHGAP19, ARHGAP24, ARHGAP5, ARHGAP6, ARHGDIA, ARHGEF17,
ARHGEF26, ARHGEF40, ARHGEF5, ARID1A, ARL10, ARL15, ARL2, ARL4D, ARL6IP4, ARL6IP6, ARMCX1, ARMCX3, ARMCX4, ARMCX5-GPRASP2, ARNT2, ARPIN-AP3S2, ARPP19, ARRB2, ARSI, ASAH1, ASAP1, ASAP3, ASB1, ASB8, ASCC1,
ASF1B, ASIC1, ASL, ASPNAT, ASRGL1, ASTE1, ATAD2, ATG13, ATG5, ATOH8, ATOX1, ATP10D, ATP1B1, ATP2A3, ATP2B1, ATP5F1A, ATP5F1C, ATP5IF1, ATP5MC2, ATP5MC3, ATP5MG, ATP5PD, ATP5PF, ATP5PO, ATP6V0E1,
ATP6V0E2, ATP6V1G3, ATP6V1H, ATP7B, ATXN10, ATXN7L3, AXL, B3GNT3, B4GALNT1, B9D1, BABAM1, BABAM2, BACE1, BAD, BAIAP2L1, BASP1, BAX, BBS2, BCAP29, BCAT2, BCKDHB, BCL2L13, BCL7B, BCR, BDKRB1,
BDKRB2, BDNF, BEND6, BEX3, BEX4, BGN, BICC1, BKGD, BLMH, BLOC1S5, BLTP2, BLTP3B, BLVRB, BMAL2, BMP4, BMP8B, BMPR1B, BNC1, BOK, BOLA3, BPHL, BRK1, BROX, BZW2, C11orf98,
C1orf198, C1orf21, C1QL1, C1QL4, C20orf96, C22orf23, C2CD2, C2orf68, C4A, C4orf33, C4orf46, C6orf47, C8orf88, CA12, CA13, CABLES2, CACNA1G, CADM3, CALCOCO1, CALD1, CALHM2, CAMK1, CAMK2N2, CAMTA1, CAND2
